Organism: Mus musculus
Source: Enrichr library RummaGEO DrugPerturbations 2025
Set type: genes differentially expressed after treatment with a drug or compound
Resource: https://rummageo.com/

Up-regulated or higher (1399):
A1cf, Aadac, Aadat, Aamdc, Aard, Aass, Aatk, Abat, Abcb11, Abcb6, Abcc6, Abcc9, Abcd1, Abcd2, Abcd3, Abcg5, Abcg8, Abhd14b, Abhd15, Abhd16a, Abhd18, Abhd3, Abi3bp, Acaa1a, Acaa2,
Acad10, Acad11, Acad8, Acadl, Acadm, Acads, Acadsb, Acadvl, Acat1, Acbd5, Ace2, Aco2, Acot12, Acot8, Acox1, Acox2, Acsf2, Acsl1, Acsm3, Acsm5, Acta2, Actr3b, Acy1, Adam11, Adam15,
Adam19, Adam23, Adamdec1, Adamts10, Adamts12, Adamts13, Adamts2, Adamts6, Adamts7, Adamtsl2, Adamtsl3, Adap2, Adck2, Adcy6, Adcy9, Adcyap1r1, Adgra2, Adgrf5, Adgrg2, Adgrg3, Adgrg6, Adgrl4, ADH1C, Adh4, Adhfe1,
Adk, Adora2a, Adra2b, Adss1, Afap1l1, Afap1l2, Aga, Agmat, Agmo, Agpat3, Agxt, Aif1l, Akap1, Akap12, Akr7a5, Alad, Alas1, Aldh16a1, Aldh2, Aldh4a1, Aldh5a1, Aldh6a1, Aldh8a1, Aldob, Alpl,
Amacr, Amdhd1, Amelx, Amfr, Amotl1, Amotl2, Amph, Anapc13, Angpt1, Angptl2, Angptl3, Angptl6, Ank2, Ank3, Ankrd16, Anks4b, Anpep, Antxr1, Anxa6, Aox1, Ap1b1, Aplp2, Apmap, Apoa2, Apob,
Apoc1, Apoc2, Apoc4, Apoe, Apof, Apoh, App, Aqp1, Aqp11, Aqp4, Araf, Arap1, Arap3, Arfgap2, Arhgap15, Arhgap23, Arhgef15, Arhgef17, Arhgef19, Armcx1, Armcx4, Arrb1, Arrdc2, Art3, Art4,
Arvcf, Asah2, Asgr2, Asic5, Asl, Aspa, Astn2, Atg3, Atg4d, Atl2, Atosa, Atp11c, Atp1b1, Atp2b4, Atp5f1a, Atp5f1e, Atp5mc3, Atp5me, Atp5mg, Atp5pd, Atp5pf, Atp8b1, Atp9a, Atpsckmt, Atraid,
Atrnl1, Auh, Axin2, Azgp1, B4galt4, Baat, Bace1, Baiap2l2, Bbox1, Bcar3, Bcas3, Bche, Bckdha, Bckdhb, Bcl7a, Bco2, Bdh1, Bex2, Bgn, Bhmt2, Blk, Bmp10, Bmp2, Bmp5, Bok,
Bphl, Brap, Brf1, Brsk1, Btbd2, Btnl9, C1qtnf1, C1qtnf2, C1qtnf5, C1qtnf7, C1rl, C2cd2, C5ar2, C8g, Ca8, Cacna1d, Cacna2d1, Cadm3, Calcoco1, Calcrl, Camta2, Cav1, Cbr4, Cbx4, Ccbe1,
Ccdc102a, Ccdc107, Ccdc152, Ccdc160, Ccdc28b, Ccdc3, Ccdc80, Ccl19, Ccl27a, Ccm2l, Ccnd2, Ccs, Cd1d1, Cd200, Cd24a, Cd300lg, Cd302, Cd80, Cdc14b, Cdc42bpg, Cdc50b, Cdh13, Cdh3, Cdhr5, Cdip1,
Cdo1, Cebpa, Cecr2, Cep131, Cep250, Cers4, Cfap251, Cfap68, Chac2, Chchd10, Chchd2, Chd3, Chd6, Chdh, Chn2, Chp1, Chpt1, Chrna2, Chst13, Chst15, Chst7, Ciao3, Cib2, Cideb, Cimip3,
Cisd1, CKMT1B, Clcc1, Cldn5, Clec14a, Clec1a, Clec4g, Clic6, Clk1, Clmn, Clstn1, Cluh, Cnksr3, Cnpy2, Cnst, Cntfr, Col14a1, Col16a1, Col18a1, Col24a1, Col5a1, Col6a1, Col6a2, Col6a3, Col8a1,
Colec10, Colec11, Cops6, Coq9, Coro2b, Cox4i1, Cox6c, Cped1, Cplx2, Cpn2, Cpox, Cpq, Cps1, Cpt1a, Cpt2, Cpz, Cracr2b, Crat, Creb3l3, Crip2, Crispld2, Crot, Csad, Ctcfl, Ctdsp1,
Scp2, Ctsf, Ctsh, Ctso, Cux1, Cux2, Cx3cr1, Cxcl12, Cxcr3, Cyb5a, Cygb, Cpn1, Cyp19a1, Cyp1b1, Cyp2e1, Cysltr1, Cyyr1, D2hgdh, Daam2, Dbn1, Dbp, Dcaf11, Dchs1, Dcn, Dcx,
Ddi2, Ddr2, Ddrgk1, Ddt, Ddx25, Decr1, Decr2, Dennd2a, Dennd2d, Dennd4b, Dennd5b, Deptor, Des, Dffa, Dgat2, Dgka, Cit, Dhdh, Dhrs3, Dhrs7, Dhtkd1, Dido1, Dixdc1, Dkk3, Dlc1,
Dlg3, Dlg4, Dmac2, Dmd, Dnajb13, Dnajc12, Dnajc19, Dnase1l3, Dnase2b, Dnmbp, Dock6, Dolpp1, Gpt, Dpp4, Dpyd, Dpys, Dpysl4, Dram2, Dtd2, Dusp12, Dynll2, Dyrk1b, Ebpl, Ece1, Ech1,
Echdc2, Echs1, Eci1, Eci2, Ecm1, Ecscr, Ednrb, Eef2k, Efemp1, Efemp2, Efs, Egfl7, Egln2, Ehd3, Ehhadh, Lbp, Ei24, Eif4ebp2, Ell, Elmo3, Emcn, Emilin1, Eng, Enpep, Enpp1, Epas1, Hlf,
Epb41, Epb41l4b, Epha1, Epha3, Epha7, Ephb4, Ephx2, Epn1, Epor, Eps8, Erbb2, Erbb3, Erg, Ermp1, Esam, Esr2, Esrp1, Esrp2, Esrra, Esrrb, Etfa, Etfb, Etfdh, Etnk2, Eva1a,
Eva1b, Exoc3l, Exoc3l2, Eya4, F10, F12, F13b, F2r, Faah, Fabp2, Fads2, Fads6, Fah, Fahd1, Fam167b, Fam171a1, Fam193b, Fam20a, Fat4, Fbh1, Fbln1, Fbln7, Fbn1, Fbp1, Fbxo21,
Fbxo31, Fbxo8, Fbxo9, Fcamr, Fcgrt, Fdxr, Fech, Fev, Fgd5, Fgf12, Fgfr3, Fign, Fitm2, Fkbp2, Flrt2, Flt1, Flt4, Flvcr2, Fmc1, Fmo1, Fmo2, Fmo5, Fn3k, Foxf1, Foxo4,
Frat1, Frem1, Fry, Fscn1, Fstl1, Ftcd, Fuca1, Furin, Fxyd1, Fxyd3, Fyco1, Fzd1, Fzd4, Gabarapl1, Gabbr2, Gabra3, Galm, Ganc, Gatd3a, Gatm, Gcc1, Gcdh, Gcgr, Gchfr, Gcsam,
Gdf10, Gdf2, Gdf6, Gfra1, Ggact, Ggt5, Ggt6, Ghrl, Gipc3, Gja4, Gjc2, Glis2, Glo1, Glt1d1, Gltpd2, Glud1, Glul, Glyctk, Gna12, Gnao1, Gne, Gns, Gpam, Gpat2, Gpat4,
Gpd1l, Gpihbp1, Gpr12, Gpr146, Gpr174, Gpr65, Gramd1b, Grb14, Grhl3, Grhpr, Grik5, Grip2, Gstk1, Gstz1, Gtf2i, Gucd1, Gucy1a1, Gucy1b1, Gypc, Gys2, Gzf1, Gzmb, H2az2, Haao, Hacl1,
Hadh, Hadha, Hadhb, Hagh, Hand2, Hao1, Hdac11, Hdac7, Hdgfl3, Hebp1, Hectd3, Hectd4, Helz, Hepacam2, Heph, Herpud1, Hes6, Hgd, Hhip, Hint2, Hint3, Hivep3, Hjurp, Hjv, Hmcn1,
Hmgcl, Hmgcs2, Hnf4a, Hnmt, Hoga1, Hoxb4, Hp1bp3, Hpd, Hpgd, Hpn, Hps5, Hpse, Hs6st1, Hs6st2, Hsd11b1, Hsd17b11, Hsd17b13, Hsd17b4, Hsdl2, Hspg2, Htra1, Iah1, Idh2, Idh3g, Idua,
Ift140, Ift172, Igf1r, Igfbp3, Igfbp4, Igfbp7, Igsf10, Il11ra1, Il15ra, Il1rap, Ildr2, Inhbc, Inpp5b, Insr, Ipo8, Iqgap2, Irs1, Islr, Isoc1, Itga1, Itga8, Itm2b, Itpka, Itpkb, Itsn1,
Ivd, Iyd, Jade1, Jak3, Jam3, Kalrn, Kank1, Kank3, Kcnab2, Elk3, Kcnip3, Kcnj8, Kcnk2, Kcnn2, Kdr, KIAA1614, Kif12, Kif13b, Kif7, Kifc2, Kirrel1, Kiss1r, Klb, Klc4, Klf15,
Klf9, Klhdc7a, Klhdc8b, Klhl23, Klhl29, Klhl3, Klhl36, Klkb1, Kmo, Kmt2c, Kmt2d, Krt19, Krt6a, Kynu, L2hgdh, Lactb, Lama1, Lama2, Lama4, Lama5, Lamb1, Lamc1, Lamp2, Lamtor4, Lars2,
Layn, Lcat, Ldhb, Lhfpl1, Lhfpl2, Lhpp, Lhx2, Lima1, Lipa, Lipe, Lman2l, Lmo7, Lmod1, Loxl1, Lpar1, Lpcat1, Lrat, Lrp1, Lrp4, Lrpap1, Lrrc3, Lrrn3, Ltbp1, Ltbp3, Ltbp4,
Lum, Lurap1l, Lypla1, Lyzl4, Lzts1, Lzts3, Madd, Maf, Magix, Mamdc2, Mamstr, Man2b2, Man2c1, Maob, Map2, Map3k13, Map4k2, Gck, Gckr, Mapk12, Mapk13, Mapk14, Mapt, Marchf2, Mark1, Masp1,
Masp2, Mast3, Mat1a, Mavs, Mc3r, Mcam, Mcc, Mccc1, Mccc2, Mcee, Mctp1, Mdh1, Me3, Mef2c, Megf9, Meis1, Meis2, Hgf, Mettl26, Mfap5, Mfn2, Mfsd1, Mfsd12, Mgam, Mgll,
Mgp, Mgrn1, Mia3, Mib2, Micall2, Micos13, Miga2, Miip, Minar1, Mlxipl, Mlycd, Mmd, Mmp11, Mmp17, Mmp19, Mmrn2, Mmut, Mn1, Mocs1, Mgat1, Mospd3, Mpc1, Mpc2, Mprip, Mpz,
Mpzl2, Mroh2a, Mroh6, Mrpl4, Mrps34, Ms4a8a, Msrb1, Mtarc2, Mtch1, Psap, Mtfp1, Mtss2, Mttp, Mtus1, Mxd4, Mxra7, Mxra8, Mycbp2, Myct1, Mylip, Myo15b, Myo18a, Myo6, Myorg, N4bp2l1, Naa60,
Nadk2, Nadsyn1, Naprt, Narf, Nav1, Naxd, Ncam1, Ndrg3, Ndufa1, Ndufa2, Ndufa8, Ndufb10, Ndufb11, Ndufb2, Ndufb6, Ndufb9, Ndufc1, Ndufs1, Ndufs2, Ndufs7, Ndufv2, Nf2, Nfia, Nfib, Ngef,
Nherf2, Nipsnap1, Nit1, Nkain2, Nkg7, Nlrp1a, Nlrp6, Nmnat2, Nnt, Nos3, Notch3, Notch4, Notum, Npl, Npr1, Npr2, Nqo2, Nr0b2, Nr1h3, Nr1h4, Nr1i2, Nr1i3, Nr2f2, Nr2f6, Nr5a2,
Hrg, Nrgn, Nrp2, Nrxn1, Ntm, Ntn1, Ntn4, Ntng2, Nuak2, Nudt12, Nutf2, Nxpe2, Nynrin, Oaf, Obsl1, Ogdh, Olfml1, Olfml3, Oplah, Or13d1, Or52h1, Os9, Osbpl1a, Osbpl5, Osbpl7,
Oxld1, Padi2, Pah, Pamr1, Pank1, Paox, Papln, Pard3b, Pax9, Pbx1, pc, Pcbp4, Pccb, Pcdh11x, Pcdha6, Pcdhgc3, Pck1, Pcmtd1, Pcmtd2, Pcnt, Pcolce, Pcp4l1, Pcsk4, Pcsk5, Pcsk6,
Pcsk7, Pcyox1, Pcyt2, Pdcd4, Pde10a, Pde3a, Pde3b, Pde4c, Pdgfd, Pdgfra, Pdgfrb, Pdk2, Pdzk1, Pear1, Pecr, Pemt, Per2, Pet117, Pex11a, Pex16, Pex19, Pex5, Pex7, Pfkfb2, Pglyrp2,
Phactr1, Phactr2, Phka2, Pid1, Pigp, Pigr, Pik3c2b, Pik3r2, Pink1, Pipox, Pitpnc1, Pitpnm3, Pkp1, Pkp3, Pla2r1, Plaat3, Plac9, Plbd1, Plcb1, Plcb4, Plcg1, Pld6, Plekha6, Plekha7, Plekhb1,
Plg, Plin5, Plod1, Plppr1, Plscr4, Plxna4, Plxnb2, Plxnc1, Plxnd1, Pnpla8, Podn, Rbp4, Polr3gl, Postn, Ppara, Ppargc1b, Ppm1b, Ppm1k, Ppp1r16b, Ppp6r2, Prdm16, Prelp, Prf1, Prkd1, Prkd3,
Proc, Prodh, Prodh2, Prox1, Proz, Prr16, Prr33, Prss23, Prxl2b, Pskh1, Psmd9, Ptgis, Ptgr2, Pth1r, Ptprb, Ptprd, Ptprt, Pts, Pus10, Pvrig, Pxdn, Pxmp2, Pxmp4, Tns1, Pycr3,
Pyroxd2, Qdpr, Qprt, R3hdm4, Rab17, Rab27a, Rab3a, Rab3d, Rab43, Rac3, Ramp1, Ranbp10, Rap1gap, Rapgef3, Rarg, Rarres2, Rasgrp2, Rasgrp3, Rbfox3, Rbl2, Rbm47, Rbms3, Rcbtb2, Rcl1, Rcn3,
Rdh16, Reck, Reep6, Reln, Rem1, REN, Rerg, Retsat, Rfng, Rgl2, Rgr, Rgs5, Rgs6, Rgs7bp, Rhbdl3, Rhobtb1, Rhoj, Rida, Rilp, Rilpl2, Rin2, Ring1, Rmdn1, Rmnd1, Rmnd5a,
Rnase4, RNASET2, Rnf123, Rnf130, Rnf169, Rnf186, Rnf43, Robo4, Ror1, Rpl3, Rps6kb2, Rsrp1, Rtl4, Rtn1, Rtp3, Rxra, S100a4, S1pr1, S1pr5, Safb2, Samd12, Sar1b, Saraf, Scarb1, Cd36, Scarb2,
Scarf1, Scly, Scn7a, Scnn1a, Sctr, Sdc2, Sdf4, Sdha, Sdhd, Sdsl, Sec14l2, Sec16b, Sec31b, Selenoo, Sema3d, Sema3f, Sema4a, Sema4g, Sema5a, Sema6a, Sema6c, Sephs2, Septin4, Serinc2, Serpina6,
Serpinc1, Serpind1, Sft2d1, Sft2d2, Sfxn2, Sgpp1, Sgpp2, Sh3bp5, Sh3tc1, Shank2, Shank3, Shmt1, Shpk, Siae, Sigirr, Sirt3, Sirt5, Sirt7, Six3, Slamf8, Slc10a1, Slc10a5, Slc12a5, Slc12a7, Slc12a8,
Slc12a9, Slc16a10, Slc16a12, Slc16a2, Slc16a5, Slc16a7, Slc17a2, Slc1a2, Slc22a5, Slc25a10, Slc25a11, Slc25a13, Slc25a15, Slc25a16, Gda, Slc25a20, Slc25a23, Slc25a42, Slc25a47, Slc26a4, Slc27a2, Slc27a5, Slc29a1, Slc2a2, Slc2a9, Slc31a1,
Slc35d1, SLC35E2B, Slc37a4, Slc38a4, Slc43a3, Slc45a3, Slc49a3, Slc4a3, Slc5a1, Slc67a1, Slc6a13, Slc7a2, Slc8b1, SLCO1B3, Slco2b1, Slco3a1, Smad6, Smarca2, Smim20, Smim36, Smlr1, Smoc1, Smpd2, Snrk, Snx33,
Sod3, Sord, Sox5, Sox6, Sparc, Sparcl1, SPATA31F1, Spns3, Sprn, Spry1, Sptbn2, Sptssa, Srpx, Srr, Srsf4, Ss18l2, Ssbp3, St3gal3, St3gal4, St3gal5, St6galnac3, St6galnac6, St8sia6, Stab1, Stab2,
Stard10, Stard5, Stard7, Stard8, Stim1, Stk11, Stk16, Stradb, Suclg1, Sucnr1, Sugct, Sulf2, Sult1a1, Sun2, Syne1, Syne3, Synrg, Syt1, Syt9, Sytl1, Tamalin, Tango2, Taok2, Taok3, Tapt1,
Tbc1d16, Tbkbp1, Tbl1xr1, Tbx20, Tbx3, Tcf21, Tcf7l2, Tcn2, Tdo2, Tef, Tek, Tenm3, Tesk2, Tfpi, Tfr2, Tgfbi, Tgfbr3, Thbs2, Thnsl2, Thra, Thy1, Tie1, Timp2, Timp3, Tinagl1,
Tlcd1, Tlcd4, Tle2, Tln2, Tm2d2, Tm6sf2, Tmbim6, Tmem100, Tmem126b, Tmem143, Tmem147, Tmem184a, Tmem204, Tmem205, Tmem219, Tmem220, Tmem25, Tmem37, Tmem44, Tmem47, Tmem52b, Tmem53, Tmem59, Tmem88, Tmem94,
Tmem98, Tmprss6, Tmt1b, Tmtc2, Tnfrsf11b, Tnfrsf19, Tnfrsf21, Tnfrsf25, Tnrc18, Tnrc6b, Tnrc6c, Tns2, Tnxb, Tomm40l, Tor1a, Tpbgl, Tpcn1, Tpo, Tppp, Trak1, Trarg1, Trmt2b, Tro, Trp53i11, Trp53inp2,
Tsc2, Tsen34, Tshz2, Tspan18, Tspan2, Tspan31, Tspan7, Ttc28, Ttc36, Ttc38, Ttc7, Ttpa, Ttr, Txlnb, Txndc15, Txnrd2, Tysnd1, Tzmp1, Ube2h, Ugt3a1, Unc5a, Upb1, Uqcc3, Uqcr11, Uqcrfs1,
Uqcrh, Uroc1, Urod, Use1, Usf3, Ushbp1, Vamp5, Vamp8, Vash1, Vav3, Vipr1, Vkorc1, Vmac, Vnn1, Vps13c, Vps13d, Vps9d1, Vstm4, Vtn, Vwa3b, Vwa8, Wbp1l, Wdr86, Wdtc1, Wfdc1,
Wipf3, Wls, Wnt2, Wnt9b, Wwc1, Xylb, Zcchc18, Zcchc24, Zfand6, Zfp354b, Zfp467, Zgpat, Zhx1, Zhx3, Zmym3, ZNF395, ZNF707, Zzef1

Down-regulated or lower (825):
Aaas, Aak1, Abce1, Abcf2, Acot9, Actb, Actl6a, Adar, Adm, Adnp2, Aen, Afdn, Aff1, Aff4, Aftph, Agfg1, Ago2, Agpat5, Agps, Aida, Aimp2, Ajuba, Ak6, Akt1s1, Alcam,
Aldoa, Alg10, Alkbh5, Ankrd37, Ankrd49, Ankrd50, Anp32b, Anxa2, Anxa5, Anxa7, Ap2b1, Apex1, Api5, Appbp2, Aqp8, Aqr, Arf4, Arhgap21, Arhgdia, Arhgef5, Arid5a, Arl6, Arl6ip5, Arrdc4, Ascc2,
Ascc3, Asph, Atad1, Atf2, Atf4, Atg12, Atg2a, Atg9b, Atic, Atm, Atp13a3, Atp6ap1, Atp6v1h, B4galt7, Bag3, Bcl2l1, Bid, Blcap, Bmp8b, Bms1, Bnip3l, Bop1, Bpnt2, Brd2, Bri3bp,
Btaf1, Btc, Btf3, Btg1, Bzw1, Bzw2, C1galt1, Cab39, Cad, Cald1, Calu, Caml, Camsap2, Capn2, Carm1, Cars1, Casp3, Cast, Ccdc127, Ccdc137, Ccdc86, Ccser2, Cct2, Cct6a, Cd14,
Cd2ap, Cd63, Cdc5l, Cdkn1a, Cdv3, Cep162, Cep170, Cep192, Cfdp1, Cfl1, Chac1, Chaf1b, Champ1, Chmp4c, Cited2, Clcn7, Clic4, Clint1, Cln3, Clns1a, Clptm1l, Cltc, Clu, Cmas, Cnot11,
Cnot4, Cnot7, Cnot9, Cog3, Col12a1, Commd10, Coro1c, Cpne8, Cpsf2, Cse1l, Cstb, Cstf2, Ctdspl2, Cttn, Cul1, Cul3, Cul4b, Cxadr, Cyp51, Dbf4, Dcaf12, Ddb1, Ddias, Ddx10, Ddx18,
Ddx21, Ddx27, Ddx39a, Ddx3x, Ddx41, Ddx52, Dgkd, Dhcr7, Dhx15, Dhx29, Dhx32, Dhx33, Dhx37, Dis3, Dkc1, Dmxl2, Dnaaf5, Dnajc10, Dnajc2, Dnajc5, Dnm1l, Dnttip2, Dph2, Dph3, Dpm2,
Drc4, Dst, Dstn, Dusp10, Dusp5, Dync1li1, Dyrk3, E2f4, Eaf1, Ebna1bp2, Eda2r, Eea1, Eef1e1, Efr3a, Eftud2, Egln1, Egln3, Eif2ak2, Eif2b5, Eif2s1, Eif2s2, Eif3b, Eif3d, Eif3g, Eif4a1,
Eif4e, Eif4e2, Eif4ebp1, Eif4g2, Eif5, Eif5a, Eif5b, Eif6, Elavl1, Eloc, Elovl1, Elp5, Erlin2, Ero1a, Esd, Esf1, Etf1, Ets2, Exoc6b, Exosc1, Exosc2, Ext1, F11r, Faap20, Fabp5,
Faf1, Fam135a, Fam162a, Fam168a, Fam220a, Fam50a, Fastkd2, Fastkd5, Fbxo30, Fbxw11, Fdps, Fermt2, Fhip1b, Fhl3, Fkbp1a, Flnb, Fndc3b, Frmd6, Frmd8, Fst, Ftsj3, Fxr2, G3bp1, Gapdh, Gar1,
Gars1, Git1, Gla, Gls, Gnai3, Gng12, Gnl2, Gnl3, Golga7, Golph3, Gpatch4, Grwd1, Gspt1, Gtf2h1, Gsr, Haus8, Hax1, Hcfc1, Hdgf, Hdlbp, Heatr1, Hgs, Hgsnat, Hif1a, Hilpda,
Hip1r, Hmga1, Hmgxb3, Hnrnpab, Hnrnpf, Hprt1, Hs2st1, Hspa4, Hspa9, Iars1, Ibtk, Ide, Ier3, Iffo2, Ifngr2, Ifrd1, Ift74, Ift81, Igf2bp2, Ikbke, Ikbkg, Il33, Ilk, Impdh2, Ints12,
Ints13, Ints5, Ipo4, Ipo5, Ipo7, Irak3, Itga3, Itga6, Itgav, Itsn2, Iws1, Jade3, Jcad, Jmjd1c, Jmjd6, Jpt2, Kars1, Kat2a, Katnbl1, Kctd3, Kdelr2, Kdm1a, Kdm3a, Kdm5a, Khdrbs1,
Kif2a, Kif3a, Knop1, Kpna1, Kpna3, Kpna4, Kpnb1, Kras, Krt18, Krt8, Krtcap2, Kti12, Ktn1, Lamtor1, Las1l, Lcn2, Lemd2, Lims1, Lin54, Llgl1, Lrrc41, Lrrc59, Lrrfip1, Lsg1, Ly96,
Lysmd3, M6pr, Mad2l1, Mak16, Map2k1, Map2k4, Map3k6, Map4, Map4k5, Mapk1ip1l, Mapk6, Mapre1, Mast2, Matr3, Mcm3, Mcm6, Mcm7, Mdm2, Mdn1, Med14, Med21, Med7, Metap1, Metap2, METTL2A,
Mex3c, Mfap3, Mis12, Atr, Mmgt1, Mospd1, Mphosph10, Mrpl38, Mrps18b, Msh6, Msmo1, Mtap, Mtdh, Mthfd2, Mtpn, Mvp, Myadm, Mybbp1a, Mybl1, Myef2, Myh9, Naa25, Nabp1, Naf1, Nap1l1,
Nars1, Nasp, Nbeal1, Ncbp1, Ncdn, Nckap1, Ndc1, Ndfip2, Ndrg1, Nek6, Neo1, Net1, Neto2, Nhp2, Nid1, Nifk, Nkapd1, Nme7, Nob1, Noc2l, Noc3l, Noc4l, Nol10, Nol11, Myc,
Nol8, Nol9, Nolc1, Nop14, Nop16, Nop2, Nop56, Nop58, Npat, Npepps, Npm1, Nras, Nsdhl, Nsun2, Nucleolin, Nudcd1, Nudt5, Nup153, Nup188, Nup50, Nup54, Nup93, Nvl, Ogg1, Orm1,
Oser1, Ost4, Otud4, P4ha2, Pa2g4, Pabpc1, Pabpc4, Pak2, Papola, Pard3, Patl1, Pawr, Pbdc1, Pcf11, Pcsk9, Pdcd6ip, Pdcl3, Pde12, Pdgfa, Pdlim5, Pdlim7, Pds5a, Pdzd8, Pea15a, Peak1,
Pfkfb3, Pfkl, Pfn1, Pgam1, Pgd, Pgk1, Pgm1, Pgs1, Phactr4, Phf10, Pi4k2b, Pigm, Pigq, Pik3c2a, Pip4k2c, Pkm, Pkp2, Plaa, Plod2, Plp2, Plrg1, Pmm1, Pno1, Pnrc1, Pold3,
Polr1b, Polr1g, Polr3g, POM121C, Ppan, Ppid, Ppip5k2, Ppme1, Ppp1r13l, Ppp1r14b, Ppp1r15a, Ppp2cb, Ppp2r1a, Ppp2r2a, Pprc1, Prdm4, Prelid3b, Prkci, Prmt1, Prmt2, Prpf19, Cap1, Psat1, Psd, Psen1,
Psip1, Psmd11, Psmd8, Psme3, Psme4, Ptbp1, Ptges3, Ptk2, Ptpn14, Ptpn2, Ptpn23, Pum2, Pum3, Pus1, Pus3, Pus7, Pwp1, Pxdc1, Qser1, R3hdm1, Rab11fip1, Rab6a, Rabif, Rac1, Rad18,
Rad21, Rae1, Rala, Ralgapa1, Ralgapb, Ranbp1, Ranbp2, Rangap1, Rars1, Rbbp7, Rbm27, Rbm28, Rbm45, Rcc1, Rdh10, Rdh11, Rela, Relb, Reps1, Retreg1, Rhbdd1, Rhoa, Rlf, Rnd1, Rnd3,
Rnf11, Rnf217, Rnf4, Rnps1, Rock2, Rpf1, Rpf2, Rph3al, Rpp38, Rps6ka3, Rps6ka4, Rps7, Rpsa, Rras2, Rrp12, Rrp7a, Rrp8, Rsad2, Rsl1d1, Rsu1, Rtkn, Rubcn, Ruvbl1, S100a11, Sacs,
Sae1, Samd4b, Sars1, Sbno2, Scaf11, Scamp4, Scn8a, Scyl1, Sdad1, Sec24b, Sec31a, Seh1l, Senp3, Senp6, Septin11, Septin7, Serbp1, Serinc5, Serp1, Serpine1, Set, Setx, Sf3a2, Sf3b3, Sf3b4,
Sfr1, Sh3bp2, Shoc2, Sidt2, Sike1, Siral2, Slain2, Slc10a3, Slc12a2, Slc16a3, Slc18a1, Slc2a1, Slc30a4, Slc30a7, Slc35e3, Slc35e4, Slc35f5, Slc35f6, Slc39a6, Slc3a2, Slc40a1, Slc41a2, Slc48a1, Slc61a1, Slc6a9,
Slc7a11, Slk, Slu7, Smad3, Smad5, Smarca5, Smarcc1, Smcr8, Smg5, Smg7, Smox, Smu1, Smyd5, Snrpd1, Snu13, Socs5, Socs6, Sox9, Sptan1, Spty2d1, Sqle, Sqstm1, Src, Srf, Srm,
Srpk1, Srxn1, Ssb, Ssr3, Stam2, Stk38l, Suco, Sumo2, Surf4, Susd1, Suz12, Svil, Syncrip, Sypl1, Tab3, Taf1, Taf4b, Tagln2, Tars1, Tasor, Tasor2, Tbce, Tbrg1, Tcea1, Tceal9,
Tcerg1, Tcf7, Tcp1, Tead1, Tent4b, Tes, Tfdp1, Tfe3, Tfg, Tgm2, Thumpd1, Tirap, Tjp1, Tjp2, Tlcd3a, Tm4sf4, Tma16, Tmbim1, Tmed2, Tmed9, Tmem140, Tmem165, Tmem209, Tmem214, Tmem43,
Tmpo, Tmsb10, Tmtc3, Tnfaip1, Tnfaip3, Tnfrsf12a, Tnks, Tnpo1, Tnpo3, Togaram1, Tor1aip2, Tpi1, Tpm1, Tpm3, Tpp2, Tpr, Traf3, Traf6, Trib3, Trim44, Trmt61a, Trp53, Tsc22d2, Tsg101, Tspan9,
Tsr1, Tstd2, Ttc1, Ttc27, Ttll12, Ttll4, Tuba1c, Tubb4b, Tubb6, Tubgcp4, Tuft1, Txnl1, Txnrd1, Uba2, Uba6, Ubap1, Ubap2, Ube2d2a, Ube2d3, Ube2g2, Ube2j1, Ube2o, Ube2q2, Ube2z, Ubl4a,
Ubqln4, Uchl3, Uck2, Uhrf2, Unc119b, Upp1, Urb2, Usp14, Usp34, Usp39, Usp9x, Utp11, Utp18, Utp4, Vangl1, Vapa, Vars1, Vcl, Vhl, Vps35l, Vrk3, Washc5, Wasl, Wdr1, Wdr3,
Wdr43, Wdr46, Wdr5, Wdr74, Wdr75, Wdr77, Xk, Xpo4, Xpo5, Xpot, Xrn2, Yars1, Yipf5, Yrdc, Ywhag, Zc3hav1, Zdhhc18, Zdhhc5, Zfand2a, Zfp280c, Zfp281, ZNF384, Zranb2, Zswim4, Zwint

Gene list: GSE241036 4 V 2 ETHANOL MOUSE
Study: GSE241036
